Gene set: REXO2
Organism: Homo sapiens
Source: Harmonizome dataset CM4AI KOLF21J CRISPRi Gene Perturbation Atlas
Set type: gene perturbation
Association: gene-gene perturbation associations by differential expression of gene A following perturbation of gene B
Measurement: gene expression by RNA-seq
RNA exonuclease 2. This gene encodes a 3'-to-5' exonuclease specific for small (primarily 5 nucleotides or less in length) single-stranded RNA and DNA oligomers. This protein may have a role in DNA repair, replication, and recombination, and in RNA processing and degradation. It may also be involved in resistance of human cells to UV-C-induced cell death through its role in the DNA repair process. [provided by RefSeq, Nov 2011] (NCBI Entrez Gene Database, 25996)

Increased expression (207):
P2RY2, PRELP, PGAM4, PDIA2, UGT1A8, CELA3B, SLC35G6, HES7, DPEP2, UPB1, TNFRSF6B, NANOS2, MS4A6E, PIGZ, SIX6, CD6, SELPLG, CLEC12B, SLC6A2, MS4A4A, SPINK6, PEAR1, SPDYE4, EDDM3A, TMEM71,
TNS4, DLX4, DPPA3, ADAT3, CRYGN, OXT, MPO, GNAT3, SPMIP7, NRAP, DSG3, GIMAP2, TRIM73, REN, BRINP2, PTGFR, CYP4F12, BSX, MYO1A, DNAAF19, MGAT4D, RD3, KRT86, SPATA31C1, FIMP1,
SLC2A5, HSPA6, ZNF441, TSPAN1, LTB4R2, ZNF726, TEX53, H4C12, TMEM238L, CFAP107, TEX55, H2BW1, VXN, MAB21L4, CCN5, SPATA22, GPR37L1, PGC, MYH15, ZIC4, MAG, OR7C1, PRB4, NKX2-6, FOXD1,
RAB44, SH3TC1, C6orf118, LY6H, SELL, GATA6, OR7D2, NDP, IL1R1, GTSF1, TSPO2, SBSN, PTTG2, GRP, GAL3ST2, DRD5, AGXT2, LMOD2, COX7B2, IL1B, KISS1, PCDH12, KLK11, ENTPD8, FIBIN,
TAF7L, RBMXL2, OR56A3, GP2, CXCR6, NOX1, MAP3K19, SCD, SPINK9, FBXO47, EGR2, ZNF596, GPR146, WNT10B, GBX2, CXorf58, FKBP1C, CNGB1, SLC17A3, DMRTB1, TYR, DEFB135, LGALS12, KLK2, CHRNA6,
PRR35, ANKRD55, GSTA1, BCL2L15, AKR7A3, FLRT3, CFB, PCDHGB1, POU3F3, FGL1, GALP, CD33, C9orf57, MMRN1, DAND5, TMEM52B, C5orf46, CHRM4, RP1, TAS2R46, HAND1, DMTN, TTYH1, SP6, RPEL1,
CHRNB3, LVRN, TBPL2, PNLDC1, KIF19, GPR50, ANKRD1, HDGFL3, S100A16, CD79B, XYLB, FLT3LG, FAM209A, PLEK2, REPS1, CDYL2, RHOF, WDR35, WSB1, YPEL1, GREP1, B3GALT2, PTGER2, ATOH7, CSRNP3,
ZNF835, HSD11B1, SSC4D, TUBGCP4, RGS6, FLNC, ZNF563, ZNF136, ZNF791, CMTM1, VWA5B1, PROKR1, ZNF428, VAMP2, GHDC, MEGF11, NDUFB10, ATP13A2, ZFP30, KCTD11, FGFR2, ARPC5, FAAH, CWC25, HS6ST2,
ANK3, CNTN2, SLC39A14, IGSF5, ABHD3, IFT74, PRICKLE2

Decreased expression (109):
PIANP, FCGBP, MAGI3, LHX6, MFSD1, ABCG2, SPN, RND2, TMEM100, GTF2B, MCAT, AKAP8L, GLIS1, LRMDA, DPP9, SF3B2, SNRK, SLC23A1, STT3B, PARP3, DNAJC4, CD226, SLC6A1, HCRTR1, TNNI1,
TTLL9, FSCN3, GUCY2F, PKP1, HGD, REXO2, BBS5, GPRC5D, C17orf113, PLPP4, VN1R1, RANBP3L, NPFFR1, DOK7, ADGRG1, ATP4A, CATSPER3, CETP, GOLGA8N, PSORS1C1, CMTM2, MLANA, RPA4, INTS13, TUBGCP2,
BSCL2, GOLGA1, GMPR, MTRFR, USP16, SERTAD1, PPP1R3C, H3C4, CDK2AP1, TINF2, SHLD3, HINT3, PTPRM, MFAP3L, MIER2, MAP4K5, OSBPL6, CLOCK, EOLA1, TENT5C, CCDC7, SLC37A3, EXO1, NABP1, ZC3H12A,
EMC4, RNF157, CEL, RBFA, TRIM8, FGD1, CCNG1, RNF11, GNA14, CYP2F1, SMIM10, CBS, SNX6, C10orf95, ST7L, AKT1S1, NUDC, ZNF326, NRG2, PPP1R12C, UQCRC1, SYT17, DCDC1, INTS2, FANCD2OS,
OR56A1, MID2, LYG2, TAFA1, AQP3, XKR9, PTGES3L, ZNF680, ERVK3-1
